Gene set: CPC003 PC3 24H-bay 59-3074-10.0
Species: Homo sapiens
Database: Enrichr library LINCS L1000 Chem Pert
Set type: genes differentially expressed after treatment with a drug or compound
Resource: https://clue.io/

Up-regulated or higher (12):
ADAMTS8, ADM, AKT1, ASAP2, ATXN10, CD40, CEP76, DCAF11, DNAH3, DPYSL4, NFATC3, NKAPD1

Down-regulated or lower (5):
C6orf47, RECK, BABAM2, IRS4, CNOT8
